Organism: Homo sapiens
Source: Harmonizome dataset CM4AI KOLF21J CRISPRi Gene Perturbation Atlas
Set type: gene perturbation
Association: gene-gene perturbation associations by differential expression of gene A following perturbation of gene B
Measurement: gene expression by RNA-seq

Increased expression (201):
MUC20, SLCO2B1, CLDN9, GPR52, ABCA10, RHOJ, PAG1, ANKRD65, C2orf66, ZNF624, C10orf90, ATP6V0D2, LRRC43, HKDC1, LY96, PPP1R3A, RNF39, RASSF6, C2orf80, PCDHGB2, CD28, CTSF, MAP3K7CL, PCDHA2, BNC1,
IHO1, HLX, TMEM176A, PPP3R2, CLEC12A, GPR151, UGT1A6, GNLY, SLC26A4, GLYAT, DDN, TAS2R60, C11orf87, TRPV5, CYP4F12, TCAF2, TDRD1, OR7A17, RLN3, TRIM77, COA3, GJB3, FAM90A1, OLIG2, GJB2,
GDNF, SCNN1G, MFAP4, GPR21, PHYHIPL, SYCP2, RAET1E, TMPRSS4, MIOX, SPATA31H1, SPATA22, CLOCK, ZNF705D, PRDM6, TUBA4B, SLC1A7, ALX4, NHERF4, OR52P1, CIBAR2, H2AC1, CIROP, AJM1, TASL, ZAR1,
HNF1A, ABCB11, VSX2, TNFRSF17, EDAR, MAGEB1, CBLN3, LIPJ, IL36B, OR2A2, SCN10A, CKM, NPIPB8, CLDN22, DMBX1, GOLGA7B, RBMX2, ULBP3, PTP4A1, OR51B5, FAM240C, ENDOU, DCAF4, DVL2, SERPINB11,
CTAGE15, TRAPPC13, RGS11, NOG, ZNF132, GFI1B, MAGEA2B, FBXO39, CLEC7A, MET, SCGB1A1, ACSM1, TBC1D28, ALOX15B, MEFV, GABRR1, RPS28, GCNT3, ZNF831, C11orf42, NKX6-3, RIBC1, OTOP2, SYNGR4, FGR,
EGR2, FBXO40, CATIP, PRDM9, P2RX2, SEC14L3, COMP, IL19, PCDHGA2, SLC24A5, PLGLB2, TMEM132C, TMPRSS13, CLEC14A, NLRP8, CPLX4, SPINT4, AREG, CD38, GRM6, RNASE6, CYP4A22, TGM1, SPAG8, PRDM16,
CACNA2D4, MLC1, APOL4, ABCA6, SLC44A4, FGF16, GCM2, ZNF534, POTEJ, KCNIP4, VMA12, DLGAP4, TOP1, KCNIP2, IDH2, TXNRD1, RRP9, EDC4, KLK6, CNIH3, COL8A1, SPMIP3, PGBD4, MSANTD1, AR,
ATXN7L3, NDUFA9, HDIP1, NUBPL, ATP6V1E2, DENND11, HIBADH, MTRFR, KIDINS220, PARP11, CABP1, ITGAE, DIP2A, RNF180, DNAAF5, SLC18A2, OCEL1, EP300, PRLR, ARFGAP3, TXNIP, SPINK8, NUP37, GPRIN2, ATRIP,
FGFR1

Decreased expression (115):
- MYO3B (myosin IIIB)
- SMAD9 (SMAD family member 9)
- ERICH5 (glutamate rich 5)
- SH2D4B (SH2 domain containing 4B)
- OR1F1 (olfactory receptor family 1 subfamily F member 1)
- AKR1C1 (aldo-keto reductase family 1 member C1)
- CPXM1 (carboxypeptidase X, M14 family member 1)
- CYP26A1 (cytochrome P450 family 26 subfamily A member 1)
- GRIN2C (glutamate ionotropic receptor NMDA type subunit 2C)
- RPL3L (ribosomal protein L3 like)
- IGF2BP1 (insulin like growth factor 2 mRNA binding protein 1)
- ANKRD46 (ankyrin repeat domain 46)
- PCDHB3 (protocadherin beta 3)
- PKD1L1 (polycystin 1 like 1, transient receptor potential channel interacting)
- AZGP1 (alpha-2-glycoprotein 1, zinc-binding)
- OR10A2 (olfactory receptor family 10 subfamily A member 2)
- STK31 (serine/threonine kinase 31)
- FOXR1 (forkhead box R1)
- ARHGAP30 (Rho GTPase activating protein 30)
- APEX1 (apurinic/apyrimidinic endodeoxyribonuclease 1)
- CAPS (calcyphosine)
- TSKS (testis specific serine kinase substrate)
- ANKRD10 (ankyrin repeat domain 10)
- GADL1 (GAD like acidic amino acid decarboxylase 1)
- CASR (calcium sensing receptor)
- SLC26A9 (solute carrier family 26 member 9)
- SASH1 (SAM and SH3 domain containing 1)
- NLN (neurolysin)
- ALDOB (aldolase, fructose-bisphosphate B)
- PHETA1 (PH domain containing endocytic trafficking adaptor 1)
- MYOCOS (myocilin opposite strand)
- TENT5C (terminal nucleotidyltransferase 5C)
- DUSP29 (dual specificity phosphatase 29)
- H4C14 (H4 clustered histone 14)
- CIROZ (ciliated left-right organizer protein containing ZP-N domains)
- GLI1 (GLI family zinc finger 1)
- INSRR (insulin receptor related receptor)
- ABCC3 (ATP binding cassette subfamily C member 3)
- LAPTM5 (lysosomal protein transmembrane 5)
- GPR75 (G protein-coupled receptor 75)
- XPNPEP1 (X-prolyl aminopeptidase 1)
- ATM (ATM serine/threonine kinase)
- PKNOX1 (PBX/knotted 1 homeobox 1)
- CCDC17 (coiled-coil domain containing 17)
- BBS5 (Bardet-Biedl syndrome 5)
- CATSPERD (catsper channel auxiliary subunit delta)
- BKGD (beta-keto-L-gulonate decarboxylase)
- VMO1 (vitelline membrane outer layer 1 homolog)
- PCDHGB1 (protocadherin gamma subfamily B, 1)
- NSUN3 (NOP2/Sun RNA methyltransferase 3)
- NIM1K (NIM1 serine/threonine protein kinase)
- SLC13A4 (solute carrier family 13 member 4)
- TRHR (thyrotropin releasing hormone receptor)
- SPINK9 (serine peptidase inhibitor Kazal type 9)
- HTATIP2 (HIV-1 Tat interactive protein 2)
- PSKH2 (protein serine kinase H2)
- CHRNA3 (cholinergic receptor nicotinic alpha 3 subunit)
- RBM24 (RNA binding motif protein 24)
- TMEM185B (transmembrane protein 185B)
- ZMYND12 (zinc finger MYND-type containing 12)
- USP39 (ubiquitin specific peptidase 39)
- NAP1L5 (nucleosome assembly protein 1 like 5)
- FOXO6 (forkhead box O6)
- ZFP69B (ZFP69 zinc finger protein B)
- SLCO1C1 (solute carrier organic anion transporter family member 1C1)
- CCDC169 (coiled-coil domain containing 169)
- DNAJC24 (DnaJ heat shock protein family (Hsp40) member C24)
- TM9SF4 (transmembrane 9 superfamily member 4)
- MAGEF1 (MAGE family member F1)
- PBX3 (PBX homeobox 3)
- ABAT (4-aminobutyrate aminotransferase)
- CRIPTO (cripto, EGF-CFC family member)
- SCG5 (secretogranin V)
- GTF3C4 (general transcription factor IIIC subunit 4)
- TSPAN16 (tetraspanin 16)
- BEST2 (bestrophin 2)
- ZNF469 (zinc finger protein 469)
- MRTO4 (MRT4 homolog, ribosome maturation factor)
- TOP2B (DNA topoisomerase II beta)
- VMP1 (vacuole membrane protein 1)
- ADCY1 (adenylate cyclase 1)
- CAND2 (cullin associated and neddylation dissociated 2 (putative))
- STAMBP (STAM binding protein)
- TXLNA (taxilin alpha)
- MTM1 (myotubularin 1)
- BCS1L (BCS1 ubiquinol-cytochrome c reductase complex chaperone)
- SERTAD4 (SERTA domain containing 4)
- ADAM22 (ADAM metallopeptidase domain 22)
- MRPL47 (mitochondrial ribosomal protein L47)
- CMC1 (C-X9-C motif containing 1)
- GDPD3 (glycerophosphodiester phosphodiesterase domain containing 3)
- BRINP2 (BMP/retinoic acid inducible neural specific 2)
- AP2A1 (adaptor related protein complex 2 subunit alpha 1)
- TNC (tenascin C)
- JMJD4 (jumonji domain containing 4)
- STK39 (serine/threonine kinase 39)
- PARM1 (prostate androgen-regulated mucin-like protein 1)
- TPTE2 (transmembrane phosphoinositide 3-phosphatase and tensin homolog 2)
- FAM222A (family with sequence similarity 222 member A)
- CLC (Charcot-Leyden crystal galectin)
- FAM156A (family with sequence similarity 156 member A)
- FBXW7 (F-box and WD repeat domain containing 7)
- SNRPD1 (small nuclear ribonucleoprotein D1 polypeptide)
- C1QL3 (complement C1q like 3)
- ADPRHL1 (ADP-ribosylhydrolase like 1)
- CAPN6 (calpain 6)
- SPDYE16 (speedy/RINGO cell cycle regulator family member E16)
- HTR6 (5-hydroxytryptamine receptor 6)
- VIPR1 (vasoactive intestinal peptide receptor 1)
- LRRC57 (leucine rich repeat containing 57)
- FAH (fumarylacetoacetate hydrolase)
- RAB3GAP2 (RAB3 GTPase activating non-catalytic protein subunit 2)
- ZNF668 (zinc finger protein 668)
- ANTKMT (adenine nucleotide translocase lysine methyltransferase)
- APOBEC3G (apolipoprotein B mRNA editing enzyme catalytic subunit 3G)

Set: OSGEP
O-sialoglycoprotein endopeptidase.  (NCBI Entrez Gene Database, 55644)
